# Bentamapimod_MIA PaCa-2

Organism: Homo sapiens
Source: Harmonizome dataset Tahoe Therapeutics Tahoe 100M Perturbation Atlas
Set type: drug perturbation
Association: gene-drug perturbation associations by differential expression of gene following drug perturbation
Measurement: gene expression by RNA-seq

Bentamapimod perturbation in MIA PaCa-2 cell line (Tahoe Therapeutics)

Increased expression (100):
VIM, PSD3, MT2A, TP63, CD44, RPS8, RPL12, NFAT5, RPS12, RPL31, HSP90AA1, RPL37A, RPS3, HLA-B, TMSB10, ZDHHC14, RPL36, RPL23, RPS19, IMMP2L, DST, RPL26, CADM2, SP100, FTL,
RUNX1, RACK1, ENO1, RPS27A, B2M, RPL37, RPS6, EIF2AK2, HDAC9, SEMA3A, RPS17, GBE1, DNER, BIRC3, RPLP1, PARP14, TNS3, RPLP2, HLA-A, TPT1, MT1E, DPYD, RPS27, CSMD3, JUN,
RPL35A, KTN1, RPL19, EHBP1, WWTR1, RPL18, SERPINE1, RNF213, RPL27, RASSF8, EGFR, NPAS2, NAP1L1, ZSWIM6, EEF1G, LOC102724023, PODXL, BICD1, PLSCR1, LDHA, RPL36A, SOX9, RPS25, RPL9, SERPINA3,
TSC22D1, IFI6, NEK10, INTS6, IFITM1, RPS14, OAS3, MYOF, EPHA4, RPS29, NFKBIA, CMIP, ZC3HAV1, RPL11, ATP2B4, RPS20, TTC3, RPL7A, PRELID2, RPL30, RPL38, IQCJ-SCHIP1, HOMER1, PLEKHA4, ARL4C

Decreased expression (100):
- HSP90B1 (heat shock protein 90 beta family member 1)
- ERRFI1 (ERBB receptor feedback inhibitor 1)
- GPRC5A (G protein-coupled receptor class C group 5 member A)
- HSPA5 (heat shock protein family A (Hsp70) member 5)
- CENPF (centromere protein F)
- ERO1A (endoplasmic reticulum oxidoreductase 1 alpha)
- TXNRD1 (thioredoxin reductase 1)
- PTMA (prothymosin alpha)
- SPAG9 (sperm associated antigen 9)
- MAP1LC3B (microtubule associated protein 1 light chain 3 beta)
- TOP2A (DNA topoisomerase II alpha)
- GAPDH (glyceraldehyde-3-phosphate dehydrogenase)
- PABPC1 (poly(A) binding protein cytoplasmic 1)
- SLC38A2 (solute carrier family 38 member 2)
- GARS1 (glycyl-tRNA synthetase 1)
- KMT2E (lysine methyltransferase 2E (inactive))
- RTN4 (reticulon 4)
- CANX (calnexin)
- MKI67 (marker of proliferation Ki-67)
- TMEM41B (transmembrane protein 41B)
- HSPA9 (heat shock protein family A (Hsp70) member 9)
- KMT2C (lysine methyltransferase 2C)
- ADAM17 (ADAM metallopeptidase domain 17)
- NUCKS1 (nuclear casein kinase and cyclin dependent kinase substrate 1)
- RBM39 (RNA binding motif protein 39)
- PHLDB2 (pleckstrin homology like domain family B member 2)
- NUP58 (nucleoporin 58)
- XPO1 (exportin 1)
- ITGB1 (integrin subunit beta 1)
- HNRNPA2B1 (heterogeneous nuclear ribonucleoprotein A2/B1)
- RAI1 (retinoic acid induced 1)
- ADGRG6 (adhesion G protein-coupled receptor G6)
- SMC4 (structural maintenance of chromosomes 4)
- TRA2A (transformer 2 alpha homolog)
- SRPK2 (SRSF protein kinase 2)
- PDIA3 (protein disulfide isomerase family A member 3)
- PPP2R2A (protein phosphatase 2 regulatory subunit Balpha)
- OGA (O-GlcNAcase)
- MIS18BP1 (MIS18 binding protein 1)
- JMJD1C (jumonji domain containing 1C)
- USP34 (ubiquitin specific peptidase 34)
- PIK3C2A (phosphatidylinositol-4-phosphate 3-kinase catalytic subunit type 2 alpha)
- ANLN (anillin, actin binding protein)
- PUM2 (pumilio RNA binding family member 2)
- TNFRSF10D (TNF receptor superfamily member 10d)
- AP2B1 (adaptor related protein complex 2 subunit beta 1)
- KCMF1 (potassium channel modulatory factor 1)
- ANXA1 (annexin A1)
- ZNF292 (zinc finger protein 292)
- WDR45B (WD repeat domain 45B)
- CCNL1 (cyclin L1)
- SRGAP1 (SLIT-ROBO Rho GTPase activating protein 1)
- CNOT1 (CCR4-NOT transcription complex subunit 1)
- BRWD1 (bromodomain and WD repeat domain containing 1)
- TPX2 (TPX2 microtubule nucleation factor)
- UAP1 (UDP-N-acetylglucosamine pyrophosphorylase 1)
- RAB6A (RAB6A, member RAS oncogene family)
- CEP170 (centrosomal protein 170)
- ECT2 (epithelial cell transforming 2)
- LUC7L2 (LUC7 like 2, pre-mRNA splicing factor)
- CKAP5 (cytoskeleton associated protein 5)
- GOLGA4 (golgin A4)
- TOP1 (DNA topoisomerase I)
- MARCHF6 (membrane associated ring-CH-type finger 6)
- WSB1 (WD repeat and SOCS box containing 1)
- MARK3 (microtubule affinity regulating kinase 3)
- KHDRBS1 (KH RNA binding domain containing, signal transduction associated 1)
- RLF (RLF zinc finger)
- SBF2 (SET binding factor 2)
- MAP4 (microtubule associated protein 4)
- CKAP2 (cytoskeleton associated protein 2)
- RBM25 (RNA binding motif protein 25)
- WDR26 (WD repeat domain 26)
- HOOK2 (hook microtubule tethering protein 2)
- UBA6 (ubiquitin like modifier activating enzyme 6)
- ACTR2 (actin related protein 2)
- MAP3K2 (mitogen-activated protein kinase kinase kinase 2)
- NPM1 (nucleophosmin 1)
- IBTK (inhibitor of Bruton tyrosine kinase)
- POLR2A (RNA polymerase II subunit A)
- MATR3 (matrin 3)
- ANKHD1 (ankyrin repeat and KH domain containing 1)
- BIRC6 (baculoviral IAP repeat containing 6)
- MARCHF7 (membrane associated ring-CH-type finger 7)
- KIF14 (kinesin family member 14)
- KDM3A (lysine demethylase 3A)
- PAFAH1B1 (platelet activating factor acetylhydrolase 1b regulatory subunit 1)
- CLTC (clathrin heavy chain)
- ZNF217 (zinc finger protein 217)
- SETD5 (SET domain containing 5)
- CDK19 (cyclin dependent kinase 19)
- CSDE1 (cold shock domain containing E1)
- ARL6IP1 (ARL6 interacting reticulophagy regulator 1)
- PHIP (PHIP subunit of CUL4-Ring ligase complex)
- ASPM (assembly factor for spindle microtubules)
- DYNC1H1 (dynein cytoplasmic 1 heavy chain 1)
- FOXJ3 (forkhead box J3)
- TRA2B (transformer 2 beta homolog)
- RRM2 (ribonucleotide reductase regulatory subunit M2)
- SMG1 (SMG1 nonsense mediated mRNA decay associated PI3K related kinase)
